Organism: Homo sapiens
Source: Enrichr library Proteomics Drug Atlas 2023
Set type: proteins whose abundance changes after treatment with a compound
Resource: https://www.nature.com/articles/s41587-022-01539-0

Up-regulated or higher (143):
- IKBKG (inhibitor of nuclear factor kappa B kinase regulatory subunit gamma)
- E2F4 (E2F transcription factor 4)
- SNX19 (sorting nexin 19)
- TPM1 (tropomyosin 1)
- TTYH2 (tweety family member 2)
- MRPL35 (mitochondrial ribosomal protein L35)
- UBAP1 (ubiquitin associated protein 1)
- FUBP1 (far upstream element binding protein 1)
- CDC25B (cell division cycle 25B)
- MAPKBP1 (mitogen-activated protein kinase binding protein 1)
- EIF6 (eukaryotic translation initiation factor 6)
- TLE4 (TLE family member 4, transcriptional corepressor)
- RPS12 (ribosomal protein S12)
- NAP1L1 (nucleosome assembly protein 1 like 1)
- TPM2 (tropomyosin 2)
- PBX3 (PBX homeobox 3)
- AP1S2 (adaptor related protein complex 1 subunit sigma 2)
- ABHD15 (abhydrolase domain containing 15)
- CDC34 (cell division cycle 34, ubiquitin conjugating enzyme)
- SPICE1 (spindle and centriole associated protein 1)
- CERS4 (ceramide synthase 4)
- GFER (growth factor, augmenter of liver regeneration)
- QKI (QKI, KH domain containing RNA binding)
- RNF138 (ring finger protein 138)
- GTSF1 (gametocyte specific factor 1)
- ENOX1 (ecto-NOX disulfide-thiol exchanger 1)
- ERH (ERH mRNA splicing and mitosis factor)
- DBI (diazepam binding inhibitor, acyl-CoA binding protein)
- JPT1 (Jupiter microtubule associated homolog 1)
- ORMDL1 (ORMDL sphingolipid biosynthesis regulator 1)
- LYST (lysosomal trafficking regulator)
- SYT7 (synaptotagmin 7)
- GTF2A1 (general transcription factor IIA subunit 1)
- SOD1 (superoxide dismutase 1)
- UBE2I (ubiquitin conjugating enzyme E2 I)
- RBPJL (recombination signal binding protein for immunoglobulin kappa J region like)
- MARCKSL1 (MARCKS like 1)
- CRELD2 (CRELD disulfide isomerase 2)
- ZBED2 (zinc finger BED-type containing 2)
- COQ2 (coenzyme Q2, polyprenyltransferase)
- PCLAF (PCNA clamp associated factor)
- SSH2 (slingshot protein phosphatase 2)
- TXNDC11 (thioredoxin domain containing 11)
- TMUB1 (transmembrane and ubiquitin like domain containing 1)
- FEM1A (fem-1 homolog A)
- FOSL2 (FOS like 2, AP-1 transcription factor subunit)
- SLC35F2 (solute carrier family 35 member F2)
- COMMD3 (COMM domain containing 3)
- CLIC1 (CLIC family member 1)
- ZHX2 (zinc fingers and homeoboxes 2)
- PRKX (protein kinase cAMP-dependent X-linked catalytic subunit)
- SPATA33 (spermatogenesis associated 33)
- ADI1 (acireductone dioxygenase 1)
- ALS2CL (ALS2 C-terminal like)
- TCF7 (transcription factor 7)
- PAFAH2 (platelet activating factor acetylhydrolase 2)
- PAIP2 (poly(A) binding protein interacting protein 2)
- TPM4 (tropomyosin 4)
- TNFRSF12A (TNF receptor superfamily member 12A)
- NUS1 (NUS1 dehydrodolichyl diphosphate synthase subunit)
- TAGLN2 (transgelin 2)
- PCGF5 (polycomb group ring finger 5)
- NEMP1 (nuclear envelope integral membrane protein 1)
- MARCKS (myristoylated alanine rich protein kinase C substrate)
- SPRTN (SprT-like N-terminal domain)
- AHR (aryl hydrocarbon receptor)
- CSNK1G1 (casein kinase 1 gamma 1)
- COA7 (cytochrome c oxidase assembly factor 7)
- ALKBH5 (alkB homolog 5, RNA demethylase)
- MMP14 (matrix metallopeptidase 14)
- RHOBTB3 (Rho related BTB domain containing 3)
- NCS1 (neuronal calcium sensor 1)
- PNPO (pyridoxamine 5'-phosphate oxidase)
- BANF1 (barrier to autointegration nuclear assembly factor 1)
- ZWINT (ZW10 interacting kinetochore protein)
- CSNK1A1L (casein kinase 1 alpha 1 like)
- GDE1 (glycerophosphodiester phosphodiesterase 1)
- SMPD1 (sphingomyelin phosphodiesterase 1)
- ARHGAP44 (Rho GTPase activating protein 44)
- MAPK9 (mitogen-activated protein kinase 9)
- HM13 (histocompatibility minor 13)
- FBXO31 (F-box protein 31)
- RNF139 (ring finger protein 139)
- LUC7L2 (LUC7 like 2, pre-mRNA splicing factor)
- GALNT10 (polypeptide N-acetylgalactosaminyltransferase 10)
- ABCD4 (ATP binding cassette subfamily D member 4)
- TMOD1 (tropomodulin 1)
- ZBTB7A (zinc finger and BTB domain containing 7A)
- R3HDM2 (R3H domain containing 2)
- UPF3A (UPF3A regulator of nonsense mediated mRNA decay)
- ADPRH (ADP-ribosylarginine hydrolase)
- ADIRF (adipogenesis regulatory factor)
- PIGA (phosphatidylinositol glycan anchor biosynthesis class A)
- LMTK2 (lemur tail kinase 2)
- POLK (DNA polymerase kappa)
- RHBDD1 (rhomboid domain containing 1)
- SLC1A3 (solute carrier family 1 member 3)
- LEPROTL1 (leptin receptor overlapping transcript like 1)
- EWSR1 (EWS RNA binding protein 1)
- PRR3 (proline rich 3)
- KBTBD7 (kelch repeat and BTB domain containing 7)
- ZNF503 (zinc finger protein 503)
- ZNF597 (zinc finger protein 597)
- HYLS1 (HYLS1 centriolar and ciliogenesis associated)
- ZNF496 (zinc finger protein 496)
- OSCP1 (organic solute carrier partner 1)
- MAP3K5 (mitogen-activated protein kinase kinase kinase 5)
- ADAT2 (adenosine deaminase tRNA specific 2)
- KDM6A (lysine demethylase 6A)
- ZNF428 (zinc finger protein 428)
- TPM3 (tropomyosin 3)
- PTCD2 (pentatricopeptide repeat domain 2)
- PDIK1L (PDLIM1 interacting kinase 1 like)
- COMMD9 (COMM domain containing 9)
- PPFIA3 (PPFI scaffold protein A3)
- RPP25 (ribonuclease P/MRP subunit p25)
- CALU (calumenin)
- POFUT4 (protein O-fucosyltransferase 4)
- TDG (thymine DNA glycosylase)
- DGCR2 (DiGeorge syndrome critical region gene 2)
- F2RL1 (F2R like trypsin receptor 1)
- SLC25A21 (solute carrier family 25 member 21)
- YBX3 (Y-box binding protein 3)
- DPP4 (dipeptidyl peptidase 4)
- SERINC1 (serine incorporator 1)
- RHOC (ras homolog family member C)
- TRIM36 (tripartite motif containing 36)
- EZH1 (enhancer of zeste 1 polycomb repressive complex 2 subunit)
- FBXO17 (F-box protein 17)
- RBM41 (RNA binding motif protein 41)
- TOMM20 (translocase of outer mitochondrial membrane 20)
- RNF168 (ring finger protein 168)
- IGBP1 (immunoglobulin binding protein 1)
- MYORG (myogenesis regulating glycosidase)
- CROCC2 (ciliary rootlet coiled-coil, rootletin family member 2)
- ADARB1 (adenosine deaminase RNA specific B1)
- CHCHD4 (coiled-coil-helix-coiled-coil-helix domain containing 4)
- CEP250 (centrosomal protein 250)
- RASSF7 (Ras association domain family member 7)
- SLC9B2 (solute carrier family 9 member B2)
- STMN2 (stathmin 2)
- CDR2 (cerebellar degeneration related protein 2)
- ZNF324 (zinc finger protein 324)

Down-regulated or lower (148):
ADAT3 ADCY10 ADGRF1 AGAP2 AGPAT2 ALK ALS2 ARHGAP26 ARL8A ATN1 ATXN3 B4GALNT1 B9D1 BRMS1L BSPRY CA8 CABLES1 CBFA2T2 CCDC110 CCHCR1 CCPG1 CD58 CHKB CHMP4C CNKSR1
COMMD7 COQ6 COX16 CPEB4 CRYM CTH DCBLD1 DCDC1 DCP2 DENND6A DKK1 DNA2 DNAH5 DRC4 ECM1 EIF5A2 ENPP1 ENTPD4 EPHB3 ERICH5 ETFDH FADS1 FAM133B FBXL16 FIG4
FN1 FURIN FXN GON7 GTPBP2 HECA HMGXB3 HMGXB4 IFITM3 IFT80 IQGAP2 ISG20 ISOC2 KCMF1 KDM5B KIAA1217 KIF18B KLHL23 KMT2B LTBP4 MAML1 MAP3K21 MAPK8IP3 MAST2 MATR3
MBOAT2 MEAK7 MED25 MERTK MICAL2 MINDY3 MINDY4 MLXIPL MON1B MTERF1 MTFMT MYO15B MYT1 N4BP2 N4BP2L2 NAB1 NCOA7 NDST1 NEB NEK3 NR1D2 NUDT18 OPHN1 OPTN OTULINL
PARP9 PDK1 PIEZO1 PIP PIP4P2 PNKD POGK POLR2K PPIE PRR14 PTBP1 PTPRJ PTPRU PWWP2B RBM23 RGS19 SASH1 SBNO2 SERINC5 SH3PXD2A SIAH2 SINHCAF SLC27A3 SRRD STARD3
SYCP1 SYTL3 TATDN2 TBC1D1 TBC1D14 TFDP2 TMEM134 TMEM242 TMEM39A TMEM40 TMEM68 TNFSF9 TNNI3K TRIM62 TRIML2 UHMK1 URI1 WDR25 ZCCHC14 ZFP1 ZNF268 ZNF776 ZNF800

Gene set: NSC43673
